# BRD-K10705233_GW405833 hydrochloride_U937_6.0_h_40.0_um

Organism: Homo sapiens
Source: Harmonizome dataset LINCS L1000 CMAP Signatures of Differentially Expressed Genes for Small Molecules
Set type: small molecule perturbation
Association: gene-small molecule associations by differential expression of gene following small molecule perturbation
Measurement: gene expression by L1000 assay

Increased expression (118):
- 1060P11.3
- AARS1 (alanyl-tRNA synthetase 1)
- ACAT2 (acetyl-CoA acetyltransferase 2)
- ALDH2 (aldehyde dehydrogenase 2 family member)
- AREG (amphiregulin)
- ARG2 (arginase 2)
- ARMCX2 (armadillo repeat containing X-linked 2)
- ASNS (asparagine synthetase (glutamine-hydrolyzing))
- BGN (biglycan)
- BLNK (B cell linker)
- BNIP3L (BCL2 interacting protein 3 like)
- C14orf132 (chromosome 14 open reading frame 132)
- CAP2 (cyclase associated actin cytoskeleton regulatory protein 2)
- CBS (cystathionine beta-synthase)
- CD24 (CD24 molecule)
- CEBPD (CCAAT enhancer binding protein delta)
- CEP70 (centrosomal protein 70)
- CLIC3 (CLIC family member 3)
- CLIC4 (CLIC family member 4)
- COBLL1 (cordon-bleu WH2 repeat protein like 1)
- COX7A1 (cytochrome c oxidase subunit 7A1)
- COXFA4L2 (cytochrome c oxidase hypoxia associated subunit FA4L2)
- CPE (carboxypeptidase E)
- CPNE3 (copine 3)
- CRABP2 (cellular retinoic acid binding protein 2)
- CSTA (cystatin A)
- DDB2 (damage specific DNA binding protein 2)
- DDIT3 (DNA damage inducible transcript 3)
- DDIT4 (DNA damage inducible transcript 4)
- DERA (deoxyribose-phosphate aldolase)
- DMAC2L (distal membrane arm assembly component 2 like)
- ENPEP (glutamyl aminopeptidase)
- FAIM (Fas apoptotic inhibitory molecule)
- GJA1 (gap junction protein alpha 1)
- GPR137B (G protein-coupled receptor 137B)
- GTPBP8 (GTP binding protein 8)
- GULP1 (GULP PTB domain containing engulfment adaptor 1)
- HBP1 (HMG-box transcription factor 1)
- HLA-DQA1 (major histocompatibility complex, class II, DQ alpha 1)
- IFITM1 (interferon induced transmembrane protein 1)
- IL1R1 (interleukin 1 receptor type 1)
- ITM2A (integral membrane protein 2A)
- KLHDC2 (kelch domain containing 2)
- KMO (kynurenine 3-monooxygenase)
- KRT5 (keratin 5)
- KRT6A (keratin 6A)
- LDB2 (LIM domain binding 2)
- LRRC17 (leucine rich repeat containing 17)
- MAN1A1 (mannosidase alpha class 1A member 1)
- MAP2K5 (mitogen-activated protein kinase kinase 5)
- MFAP2 (microfibril associated protein 2)
- MTUS1 (microtubule associated scaffold protein 1)
- NEFL (neurofilament light chain)
- NID2 (nidogen 2)
- NMRK1 (nicotinamide riboside kinase 1)
- NMU (neuromedin U)
- NOTCH1 (notch receptor 1)
- NRIP1 (nuclear receptor interacting protein 1)
- OLFM4 (olfactomedin 4)
- OLFML3 (olfactomedin like 3)
- P2RX4 (purinergic receptor P2X 4)
- PAPSS2 (3'-phosphoadenosine 5'-phosphosulfate synthase 2)
- PCK2 (phosphoenolpyruvate carboxykinase 2, mitochondrial)
- PDGFD (platelet derived growth factor D)
- PDGFRA (platelet derived growth factor receptor alpha)
- PECAM1 (platelet and endothelial cell adhesion molecule 1)
- PHF1 (PHD finger protein 1)
- PHGDH (phosphoglycerate dehydrogenase)
- PHLDA1 (pleckstrin homology like domain family A member 1)
- PLAGL1 (PLAG1 like zinc finger 1)
- PLEKHA5 (pleckstrin homology domain containing A5)
- PLIN2 (perilipin 2)
- PLPP3 (phospholipid phosphatase 3)
- PLS3 (plastin 3)
- PNMA2 (PNMA family member 2)
- PNRC1 (proline rich nuclear receptor coactivator 1)
- PPIC (peptidylprolyl isomerase C)
- PRKACB (protein kinase cAMP-activated catalytic subunit beta)
- PSAT1 (phosphoserine aminotransferase 1)
- RAD51AP1 (RAD51 associated protein 1)
- RGS13 (regulator of G protein signaling 13)
- RGS5 (regulator of G protein signaling 5)
- S100A11 (S100 calcium binding protein A11)
- S100A7 (S100 calcium binding protein A7)
- S100A8 (S100 calcium binding protein A8)
- SALL1 (spalt like transcription factor 1)
- SARS1 (seryl-tRNA synthetase 1)
- SDC1 (syndecan 1)
- SERPINB1 (serpin family B member 1)
- SERPINB9 (serpin family B member 9)
- SFN (stratifin)
- SKAP2 (src kinase associated phosphoprotein 2)
- SLC7A11 (solute carrier family 7 member 11)
- SLC7A7 (solute carrier family 7 member 7)
- SMC1A (structural maintenance of chromosomes 1A)
- SNHG32 (small nucleolar RNA host gene 32)
- SNX2 (sorting nexin 2)
- STAMBP (STAM binding protein)
- TCF7L1 (transcription factor 7 like 1)
- TFAP2A (transcription factor AP-2 alpha)
- TFPI (tissue factor pathway inhibitor)
- TIPARP (TCDD inducible poly(ADP-ribose) polymerase)
- TMEM176A (transmembrane protein 176A)
- TMEM176B (transmembrane protein 176B)
- TMEM35A (transmembrane protein 35A)
- TMEM47 (transmembrane protein 47)
- TRD (T cell receptor delta locus)
- TRIB3 (tribbles pseudokinase 3)
- TSC22D3 (TSC22 domain family member 3)
- TXNIP (thioredoxin interacting protein)
- VAMP1 (vesicle associated membrane protein 1)
- VSNL1 (visinin like 1)
- VWF (von Willebrand factor)
- WARS1 (tryptophanyl-tRNA synthetase 1)
- WNT5B (Wnt family member 5B)
- XIST (X inactive specific transcript)
- YPEL5 (yippee like 5)
- ZEB1 (zinc finger E-box binding homeobox 1)

Decreased expression (96):
MAP3K5, PIP5K1B, TCIM, KCNN4, CHL1, UGCG, AZGP1, PPIF, MAGEA3, RRS1, GPRC5A, RPS6KA1, DUSP6, TIMP3, UTP3, MSLN, DUSP4, MAGEA6, NKX3-1, JMJD6, SLC39A6, ICMT, IRS2, EIF4G1, LGR5,
MAP2K3, SRSF1, UBE3C, DDX3Y, KCTD12, PODXL, LRRFIP1, TIMM13, RNASE2, HSPA8, CDC25A, DDX21, PRKCD, HSP90AA1, YRDC, HSPA1A, MYB, PTDSS1, GPR88, HSPD1, GRWD1, SRM, TFF3, GALNT7, TCL1A,
SLCO4A1, AKAP1, GRPEL1, C2CD2, DPH2, EXOSC4, EIF1AY, CALM1, PTPRN2, PNP, MAGEA12, FEN1, FASTKD5, CXCL8, MYC, TSPAN8, HSPE1, KRT7, ELP1, CHORDC1, C3, CCND3, HSPH1, RPS4Y1, KLK11,
SLC26A2, LPL, TSPAN3, DNAJA1, BST2, DKC1, AMD1, SRSF2, NOP16, USP7, BMP2, TPM4, KDM5D, PRDX1, CCL2, EIF4A1, SLC43A3, NAA15, CCDC86, MAT2A, LUC7L3
